BRD-K09991945_GSK-3 Inhibitor II_PC3_6.0_h_10.0_um
Homo sapiens, Harmonizome dataset LINCS L1000 CMAP Signatures of Differentially Expressed Genes for Small Molecules

Set type: small molecule perturbation
Association: gene-small molecule associations by differential expression of gene following small molecule perturbation
Measurement: gene expression by L1000 assay

Increased expression (14):
- ADGRG2 (adhesion G protein-coupled receptor G2)
- ASNS (asparagine synthetase (glutamine-hydrolyzing))
- CAV1 (caveolin 1)
- DKK3 (dickkopf Wnt signaling pathway inhibitor 3)
- DLK1 (delta like non-canonical Notch ligand 1)
- IDO1 (indoleamine 2,3-dioxygenase 1)
- INSIG1 (insulin induced gene 1)
- ITIH5 (inter-alpha-trypsin inhibitor heavy chain 5)
- JUN (Jun proto-oncogene, AP-1 transcription factor subunit)
- PEG10 (paternally expressed 10)
- PQBP1 (polyglutamine binding protein 1)
- PSPH (phosphoserine phosphatase)
- SGCE (sarcoglycan epsilon)
- TIMM17B (translocase of inner mitochondrial membrane 17B)

Decreased expression (9):
DHRS3, TSPAN31, UCP2, TIPARP, HK1, GALC, CA2, HMGCS2, S100P
